# CPC009 HA1E 6H-BRD-K00313977-10.0

Organism: Homo sapiens
Source: Enrichr library LINCS L1000 Chem Pert
Set type: genes differentially expressed after treatment with a drug or compound
Resource: https://clue.io/

Up-regulated or higher (97):
EPAS1, FOXM1, PDE4DIP, C6orf62, CDC45, IDUA, TCF12, UTP14A, EFCAB11, KIF5C, ATP2B2, ARG2, CYLD, FLNA, CCND3, ASGR1, NCOA3, GAR1, NRXN3, GRM5, AURKA, BCL6, KAZALD1, HAB1, MTOR,
HDAC6, DENND5B, MAT2A, NRXN2, PPP1CA, ACO2, DTNB, BCL10, AAK1, APLNR, DHRS9, PRPF18, LSM14A, IFT81, DNTTIP2, BCAP29, ABI2, ZNF407, FMO2, BCKDK, HSPG2, NPTN, NPRL3, PLAAT2, TAF4,
IL27RA, KIAA0319L, UTP25, ITPR1, F7, TWF2, FOSL2, CLN5, CTC1, CCKBR, RAB3GAP2, MFNG, ANKRD10, ADAM28, WASHC4, LAMP2, ADCY9, CASP6, TMEM97, LILRB3, TUBB6, ARL6IP4, ATP6V1F, ZNF821, PAGR1,
EIF1AX, ISOC1, EIF4B, CD163, AK2, BET1, ACTB, SMARCC1, CIAO3, CCHCR1, TRAPPC3, TBC1D9B, ATP6V0C, ZWILCH, GRIK1, AICDA, CYP4A11, ALOX5AP, AGL, ITCH, SOS2, CA4

Down-regulated or lower (81):
MAPKAPK2 CD7 ABAT AMOT WNT6 BCR ANXA2P3 CHRNA5 DPYS FLJ20712 ACAA1 CYP3A4 COL19A1 ARHGEF16 EML3 NUSAP1 GGA1 ABCF2 FAM50A LINC01565 HCN2 HINT1 PPP1R17 RECK USP6NL
AAGAB CCL5 GABRR2 EDA PPP1R14B HAUS6 KYAT3 CDH4 RUVBL1 KNG1 AASDHPPT PPP2R5D COPZ1 COPS2 AP1M2 SMNDC1 EVX1 ACTL7A SOX11 HLA-DMA EIF3M IMPDH1 NUS1P3 KIF14 AHNAK
STAT5B PTK2B RFPL2 CCHCR1 CEP164 RGS10 ARFRP1 PLXNA1 BHMT ARHGAP28 KDM4B GDI2 ANXA11 EHMT1 CENPC AIMP2 SH3BP5 ATP6V0E1 PPP6R1 DDX3X PTPN1 TP53BP1 RGS5 AP3D1 KLHL21
PPP1R13B CLDN7 CDK5RAP3 BIN1 ASF1A DRAM1
